Organism: Mus musculus
Source: Enrichr library Gene Perturbations from GEO
Set type: genes differentially expressed after knockdown, knockout, mutation or overexpression of the named gene
Resource: http://www.ncbi.nlm.nih.gov/geo/

Up-regulated or higher (263):
Esm1, C3ar1, Mir300, Ascc3, Zfp462, Vgll3, Mirlet7e, Mir34b, Mir665, Fcer1g, Lilrb4a, Tmsb10, Rbm20, Mir532, Msrb1, Praf2, Fcgr2b, Ncs1, Ino80d, C5ar1, Gm7367, G530011O06Rik, Tnc, Mast4, Atp6v1b2,
Pf4, Mir668, Gli3, Mir101a, Clec2d, C1qc, Ahr, 2310067E19Rik, Mir341, Zfp469, Plat, Mir15a, Cdt1, Clec4d, Alox5ap, Lgals3, Mir299a, Mir222, Ly86, Cln6, Rps10, Bsx, Ctdsp1, Wfdc17, V165-D-J-C mu,
Pold4, LOC100045026, Mir543, Pnet-ps, Snhg17, Zfp524, Aloxe3, Adgre1, Nabp2, Mir337, Igkv4-80, Mir708, Laptm5, Lyz2, 5730408K05Rik, Rpl13a, Mir30d, Nceh1, Cox8b, Lcp1, Rpsa, Samd4, Ptgds, Myof, Wipf2,
Ftl1, Mir30a, Lyz1, F630111L10Rik, Lrrk1, Clec12a, Cited2, 9530009G21Rik, Tubb5, Gpnmb, Rps29, Stab1, Zfp367, Mir17hg, Sfrp5, Hmga1b, Mpeg1, Defb25, Gng4, Npc2, Mir99b, Mir20a, Cd14, Camkk2, Aebp1,
Cox7a2l, Snord3a, Rps21, Glis3, Gaa, Il33, Cybb, Kcnq4, Dlk1, Nav2, Slc11a1, Snord32a, Dio2, Calcrl, Fcgr3, Spp1, Ctss, Myo5a, Mir134, Fxyd5, AY512931, Hdx, Mir412, Masp2, Arhgdib,
AI413582, Mir151, Clec4a3, Ms4a6d, Ifi30, Gfra2, Ahnak2, Slc7a11, Lonrf3, BC021614, Vaultrc5, Mir505, Lox, Mir674, 4930445K14Rik, Gm5424, Rtl1, Frrs1, Mir365-2, Ms4a7, Smyd5, Ccn4, Vat1, Ccl6, Gid4,
P2ry14, Mir679, Mir100, Fam111a, AF251705, Tyrobp, Mir99a, Sgms2, Mirlet7c-1, Grina, Igkc, Csf1r, Snora73b, Morrbid, Crlf2, Lce1a2, Mir323, Cd44, Mir377, Cd68, Mir221, Col8a1, Snord15a, Mir540, Spred1,
Rbm14, Arrb2, Aff2, Igf2bp2, Phxr4, Hgf, Grik3, Mir19b-1, Vcan, Ms4a6c, Trem2, Pla2g7, Ccn2, Lilrb4b, Nabp1, Ston2, Lrmda, C1qb, Cped1, Arhgap22, Dab2, Slc4a7, Samd4b, Cmtm3, Or4a76,
Ctsh, Hmga2, Alms1, Mir155, Pld4, Akr1b8, Rorc, Scn7a, Plac9, Arhgap20, Mir541, Mug1, Mir92-1, Mir16-1, Mir17, Baiap2, Lncpint, Sh3bgrl3, AY036118, Mir100hg, Ppp1r18, Mir485, Smyd3, Galns, Pcdh17,
Mir433, Mmp14, Tmem106a, Cdk6, H2ax, Selenow, Cd300ld5, Mir18, Mir380, Or1p1, Mir26b, Gpr52, Mir487b, Nrcam, Mcoln2, Snora30, Slc6a8, A530064D06RIK, Nkain1, Mir379, Set, Ccl9, Lce1b, Igkv4-68, Bltp3b,
Pacrg, Zdhhc18, Mir409, Mir495, 4632427E13Rik, Dubr, Pcdh9, Spi1, Cd84, Sla, Or52e19b, Nptx1, Slco5a1

Down-regulated or lower (337):
1700084J12Rik, 1700091H14Rik, 4930453N24Rik, 4930555G01Rik, 5730455P16Rik, 9330159F19Rik, A930018M24Rik, Acadm, Acsl3, Acss1, Acss3, Acta1, Acta2, Actc1, Actn3, Adamts20, Akap12, Akirin1, Akr1c14, Amy2a4, Amy2a5, Angptl7, Ano5, Arhgap18, Art3,
As3mt, Aspn, Atp2a1, Atp2a3, Bbs4, Bcat1, Blnk, Bpnt1, Btbd35f12, Btbd35f2, Btbd35f5, C1qtnf3, C1s1, Ca5b, Calcoco1, Calcr, Cap2, Capn6, Casr, Cavin2, Ccdc134, Ccdc25, Ccdc80, Ccna2, Cd34,
Cd59a, Cdkn1c, Cfap418, Chordc1, Chrna4, Chuk, Clu, Col1a2, Col26a1, Colec12, Commd3, Coq8a, Cul2, Cxcl13, Cyb5b, Cyp2c23, Cyp39a1, Cyp51, D830030K20Rik, Dbn1, Dclk3, Ddit4, Ddx3x, Dixdc1, Dnajb11,
Dnal1, Eapp, Ecm2, Edn3, Efhd1, Lbp, Eif1ad, Eif1ad6, Elovl6, Epha4, Fam13a, Fdft1, Fdps, Fitm1, Fndc5, Frem1, Frmpd1, Gabra3, Gal, Gamt, Gas1, Gdpd3, Gimap6, Glycam1, Gm10033,
Gm10340, Gm10406, Gm10409, Gm10509, Gm10670, Gm11810, Gm13034, Gm14632, Gm14819, Gm15446, Gm20747, Gm20806, Gm20809, Gm20815, Gm20831, Gm20852, Gm20854, Gm20865, Gm20917, Gm2237, Gm2897, Gm3002, Gm3020, Gm3173, Gm3373,
Gm3500, Gm3558, Gm3636, Gm3667, Gm3696, Gm4297, Gm5458, Gm5796, Gm5797, Gm6623, Gm8050, GMCL1L, Gpam, Gpr50, Gpt2, H19, Hbb-b1, Hbb-bt, Hhip, Hip1, Hmcn1, Hmgcs1, Hsd11b1, Hsd17b4, Hsd17b7,
Hsf2, Hspa4, Hspd1, Htra1, Idh1, Idi1, Iffo1, Ifi44, Igkv1-117, Itih5, Itm2a, Jam3, Kbtbd7, Kcnma1, Kcnn3, Kdelr3, Kera, Kif5b, Klhl13, Klhl41, Kpna1, Dld, Ldlr, Lgr4, Lix1,
Lmod2, LOC100048884, Lrrc17, Lrrn1, Lrrtm3, Lsm6, Lss, Maob, Mapda, Mcam, Medag, Mest, Mfsd2a, Mfsd6, Mgll, Micall2, Mir22, Mir568, Mitd1, Mki67, Mob4, Msmo1, Mtus1, Mup6, Mup7,
Mybpc1, Myl1, Mylk4, Mymk, Myo1b, Myog, Napb, Ndufb6, Necab1, Niban1, Nkain2, Nmnat1, Nnt, Nsdhl, Nt5e, Olfml2a, Olfml2b, Or4a80, Or5h23, Otoa, P4ha2, Pak3, Palmd, Pcdhb9, Pcp4,
Pcyt2, Pdcd4, Pde2a, Per1, Pigk, Pik3r3, Pkia, Plekhb1, Plin3, Pls3, Pnma8b, Pnpt1, Popdc2, Postn, Ppil4, Prg4, Prkcq, Psat1, Ptgis, Pus7l, Rab2b, Ranbp6, Rap1a, Rcan2, Ret,
Rgs5, Rhoh, Rnf170, Rrbp1, Sc5d, Scara5, Sccpdh, Scd2, Sesn1, Sfrp1, Sfrp4, Shisal1, Slc10a6, Mup1, Slc2a12, Slc36a4, Slc38a4, Slc6a9, Slc7a8, Sly, Smarca2, Snora34, Snord115, Snord116, Sntb1,
Socs2, Spats2l, Spg21, Spon1, Sqle, Srl, Srsy, Ssty2, St3gal5, Stard4, Stxbp4, Sumf1, Sumo1, Sytl2, Tbx15, Tgfbi, Tmem106b, Tmem178b, Tmem182, Tmem50b, Top2b, Tppp3, Trim55, Trp53inp2, Tspan17,
Tspan18, Ublcp1, Uprt, Usp2, Vamp7, Vldlr, Vmn1r-ps79, Vmn1r100, Vmn1r112, Vmn1r114, Vmn1r126, Vmn1r132, Vmn1r139, Vmn1r142, Vmn1r143, Vmn1r148, Vmn1r149, Vmn1r151, Vmn1r152, Vmn1r155, Vmn1r157, Vmn1r158, Vmn1r179, Vmn1r2, Vmn1r246,
Vmn2r43, Vps26b, Vps33b, Zbtb16, Zbtb33, Zfp1006, Zfp931, Zfp942, Zfp949, Zfp971, Zfp997, Zfp998

Gene list: Rptor KO mouse GSE55490 sample 1484
Study: GSE55490
